FYN knockdown 96h HCC515
Homo sapiens, Enrichr library L1000 Kinase and GPCR Perturbations

Set type: genes differentially expressed after knockdown, knockout, mutation or overexpression of the named gene
Resource: https://clue.io/

Up-regulated or higher (300):
ABI2, ABRAXAS2, ACTR8, ADARB2, ADCY10, ADGB, ADGRL1, ADO, AGBL2, AGBL3, AMOT, ANKRD2, ANKS1B, AP4E1, API5, APOBEC3F, AQR, ARHGAP33, ART1, ASCL2, ASMT, ATG4B, ATP6V0A2, B9D1, BAIAP2L2,
BCL2, BMP3, BRF1, BTC, BTG4, C5AR2, CABP5, CADPS, CAMK2B, CARF, CASP2, CCDC144A, CCL27, CCT8L2, CD22, CDH8, CDK13, CEP162, CEP76, CFAP74, CINP, CKAP2, CLASP2, CLOCK, CNNM1,
COMT, CRACDL, CREB3, CRKL, CSTA, CTAGE1, CWF19L1, CYP20A1, DDO, DEFB126, DGCR11, DHX57, DNAH2, DNAI4, DNASE2B, DRC4, DRD3, ECEL1, EDA, EFHC2, EFNA2, EFNB1, EIF3J, EPB41L1, EPPIN,
ERAP1, ERC2-IT1, ESRRA, ETV3, EXOC6B, EXT1, FAABTP, FABP3, FAM13C, FAM149B1, FAM182A, FAM182B, FAM193A, FAM90A1, FASTKD2, FBXO24, FETUB, FGF22, FKBP6, FOXE3, FOXL1, FOXP3, FSHR, GARNL3, GCKR,
GCM2, GCNT4, GH2, GLUD2, GNRHR, GPATCH8, GPC1, GPER1, GPX5, GRIK2, GRM8, HCRT, HSPA4, HTN1, HTN3, HTR1E, HTR2C, IBTK, IGHV5-78, IL17A, IL26, INCENP, INSL6, INVS, IQCE,
IQCK, IRX5, IZUMO4, JAK3, JPH2, KAT6B, KCNK13, KCNK7, KIAA0087, KIF2A, KIF5C, KLF8, KLK15, KMT5A, KNL1, KRT19P2, KRTAP2-4, KRTAP4-7, LAGE3, LCMT2, LINC00474, LINC01587, LOC100131298, LOC100131532, LRCH1,
LUC7L2, MAPK8IP2, MAT2A, MATCAP2, MC3R, MFAP3L, MIR600HG, MKRN7P, MLNR, MOCS3, MOK, MORC1, MSH4, MTMR1, MTMR8, MTMR9, MUC7, MYBPC3, MYH7B, MYO15A, NCBP1, NKRF, NOX3, NPBWR2, NPHP1,
NRDE2, NSUN7, NUDT7, NUP50, NXPH4, OPRL1, OR12D2, OR12D3, OR2B2, OR2B6, OR6A2, OR7A10, OR7E19P, OVOL2, PAPOLG, PATZ1, PAXIP1, PBRM1, PCBD1, PCDH11X, PCDH11Y, PCDHB6, PDC, PDZD7, PKN2,
PLA2G3, POP1, POU1F1, POU3F4, POU6F2, PPP2CB, PRKN, PTH, PTK2, PTPRS, QPCTL, QRICH1, R3HDM1, RAB3GAP1, RAB40AL, RAB9BP1, RAI14, RARS2, RAVER2, RBM12B, RHEB, RITA1, RNF31, RNF32, RNFT1,
RPA4, RPN1, RPS14, RRH, SARS1, SCLY, SCN7A, SCT, SEC14L4, SELL, SENP2, SHMT2, SIGLEC8, SLC25A30, SLC35E3, SLC9A7, SLCO1A2, SMG1, SMIM2, SMR3A, SNX1, SP2, SPACA1, SPAST, SPATA31F2P,
SPO11, ST7L, STRN3, SYCE1L, SYCP1, TAAR2, TAS2R10, TAS2R14, TCL6, TCTA, TDRD1, TECPR2, TEF, TEX41, TGS1, THRAP3, TIGD6, TLL1, TMEM70, TMPO, TNNI3K, TPT1P8, TRPC3, TRPM1, TSHB,
TTC12, TTC31, TTTY2, TUBGCP3, TUBGCP4, UBE2D2, UBQLN3, UFL1, USP2, USP29, VHL, WDR25, WDR48, XYLB, ZBED4, ZBTB33, ZMYND10, ZNF214, ZNF355P, ZNF41, ZNF444, ZNF471, ZNF613, ZNF674, ZSWIM1

Down-regulated or lower (300):
ACKR2, ACKR5, ADAM30, ADPRH, ADRA1A, AKAP13, AMBN, AMELY, AOC4P, AQP2, ARHGAP28, ARHGEF11, ARID3B, ATF7, AURKC, AVP, BFSP2, BMP8B, BTK, BTRC, BUB1B, C1orf105, C1orf35, C3orf36, CCDC134,
CCKAR, CCNK, CD28, CD3G, CDC20, CEACAM4, CFAP70, CHRNB1, CLDN11, CLEC16A, CNNM2, COL19A1, COQ7, CPLANE2, CPS1-IT1, CRHR2, CRYBB3, CST8, CTC1, CYP2U1, DCHS2, DDX47, DGKQ, DLG4, DNAH3,
DNM2, DRICH1, ECE1, EPHA5, EYA3, FAM120C, FAM66D, FBXO22, FEZ2, FGF6, FKBP3, FKBP8, FN3K, FNDC8, FRMD1, FRS3, FSCN2, FSTL4, GABRG3, GALK1, GAST, GCNT2, GDF2, GFER, GGA2,
GIPR, GJA5, GJB4, GJC2, GJD2, GMPS, GNAT1, GNPAT, GNRH2, GOSR2, GPATCH4, GPR137, GPR31, GRIP1, GTF2A1, GUCA1B, GUCY2D, GUK1, H2AC18, H2AC4, HGH1, HGSNAT, HHAT, HLA-DRB6, HMOX2,
HOXB8, HOXD9, HRH3, HS3ST3B1, HTR1D, HTR7P1, IL36A, INPP1, IRS4, IST1, JRK, JUN, KCNA3, KCNAB2, KCNAB3, KCNC4, KCNJ4, KCNQ3, KIAA0408, KLF1, KLHL22, KRT23, L1CAM, LARP7, LGI2,
LILRB5, LIM2, LIMK1, LLPH, LMX1B, LOC100129648, LOC100130741, LOC100131825, LOC100287483, LRTM1, LUC7L, MAPK11, MAPK3, MAPK8IP1, MBL1P, MCM3AP, MED31, METTL18, METTL5, MFNG, MINK1, MIP, MMP26, MPV17, MRM1,
MTARC2, MTHFR, MTMR10, MTNR1B, MTUS2, MTX2, MUC3A, N4BP2L2-IT2, NAA60, NAGPA, NCAPH2, NCLN, NHERF4, NKTR, NKX2-5, NME1, NOD1, NOS1, NPHP4, NPHS1, NRP2, NT5M, NUDCD3, OBSCN, OR10C1,
OR52A1, OR5I1, OR7C1, OR7E24, OSMR, P2RX6, P2RY6, PACC1, PAPPA2, PAX9, PCDHGA9, PDAP1, PDCD1, PDK3, PELO, PEX10, PGF, PHLDB1, PIDD1, PIN1P1, PKD2L1, PKD2L2, PKNOX2, PLCB2, PLCG1,
PLEKHM1, POFUT2, POU6F1, PPFIA4, PRKAR1B, PRMT7, PRR34, PSMC3IP, PSMC6, PTMS, PVT1, RAD51C, RAD54L, RAX, RBFA, RBM12B-AS1, RBM34, RECQL4, RGS14, RGSL1, RIN3, RPL19, RPL27, RPL5, RPL9,
RPS13, RPS3A, RPS4X, RPS6KA4, RUSC1, SAA3P, SCAND2P, SCNN1G, SH2B1, SHB, SHPK, SIRT6, SLC13A2, SLC22A14, SLC5A7, SLC6A7, SMARCA4, SOCS7, SP3P, SPIDR, SPN, SPOUT1, SRC, SSTR1, SSX3,
SSX5, ST8SIA2, STAB2, STAG3L4, SYDE1, SYNGR4, TBC1D2B, TBX1, TBX6, TCOF1, TERF2IP, TEX13B, TIMM8A, TLR6, TMSB10, TNFRSF21, TNR, TPR, TPT1, TRAPPC12, TRAPPC9, TREH, TREX2, TSKS, TSPAN9,
TUBG2, TYMS, UBA7, UFSP2, USP33, VASH2, VIM, VIPAS39, VIPR2, VPS35L, VPS45, VPS9D1, VWA7, WIPI2, YJU2, YY2, ZBP1, ZC3H15, ZC3H3, ZC3H7B, ZFYVE9, ZMYM5, ZNF528, ZNF614, ZNRF4
